Gene set: Sulfadiazine-1170 mg/kg in Water-Rat-Liver-1d
Species: Rattus norvegicus
Database: Enrichr library DrugMatrix
Set type: genes differentially expressed in rat or human cells and tissues after a compound
Resource: https://ntp.niehs.nih.gov/drugmatrix/

Up-regulated or higher (283):
Aadat, Abcb11, Abcc2, Acaa1b, Acaa2, Acadl, Acadm, Acox1, Acp2, Acsl1, Acy1, Adh1c, Adh4, Adhfe1, Adi1, Adipor2, Adora3, Adra2b, Aifm1, Akr1a1, Akr1c14, Akr1d1, Akr7a3, Alad, Amacr,
Anapc11, Anpep, Apoa2, Atp1b3, Atp5f1a, Atp5mc1, Atp5mc2, Atp5mf, Atp5pb, Atp5po, Azgp1, Bcap31, Bet1, C10h5orf15, C17h6orf62-ps1, C1s, C4bpa, C4bpb, Ca5a, Calm2, Canx, Cbs, Cdh1, Cdip1, Cept1,
CES5, Chmp5, Chst10, Ciao2a, Ciao2b, Cisd1, Clp1, Clta, Cmpk1, Cox5a, Cox7b, Cp, Cpeb4, Cpq, Crym, Csnk1d, Csrp1, Cstb, Cth, Ctsc, Ctsh, Cul3, Cxcl12, Cyb5a, Cycs,
Cyp1a2, Cyp2c11, Cyp2c22, Cyp2c6, Cyp2f4, Cyp3a18, Cyp3a23-3a1, Cyp3a9, Cyp4f6, Cyp7a1, Dab2ip, Dars1, Ddx6, Dek, Dhtkd1, Dmac1, Dmgdh, Dnajc3, Dpyd, Dstn, Ece1, Echs1, Eci3, Ehhadh, Emc3,
Enpp1, Enpp2, Ephx1, F5, Fabp1, Fam120a, Fbp1, Fbxw5, Fmo3, Fmo5, Foxa1, Fth1, G0s2, G6pc1, Galnt11, Gckr, Gdi2, Gfm1, Gjb1, Gk, Glod5, Gls2, Gnai3, Gstm1, Gstt3,
Hacl1, Hao2, Hectd1, Helz2, Hibadh, Hmga2, Hp, Hrg, Hsbp1, Hsd17b12, Hsd17b2, Hsd17b6, Icam1, Id2, Inhbe, Insig2, Irak1, Isca2, Kat2b, Kdelr1, Pnp, Kmo, Krcc1, Kynu, Lamp2,
Ldha, Lgals8, Lipc, Litaf, LOC120101643, Lrp1, Maob, Map2k5, Marchf6, Med1, Mgat4b, Mgst1, Mrfap1, Mrpl28, Mrpl43, Ndfip1, Ndufaf8, Nedd4, Nedd4l, Nit2, Nlgn2, Nlrp6, Nnt, Npm1, Nqo1,
Oaf, Olr59, Osgin1, Otc, Pah, Papolb, Papss2, Pbld1, Pecr, Pef1, Pgam1, Pgk1, Pgrmc1, Pgrmc2, Pigr, Plpbp, Plpp3, Pnpla2, Pon1, Pon2, Popdc2, Ppp1cb, Prdx1, Psme2, Pts,
Pyroxd2, Rab17, Rack1, Ran, Rb1, Rbp1, Rcl1, Rdh7, Reep6, Retsat, RGD1561181, RGD1564906, RGD1565889, Rhoa, Rmnd5a, Rpl10, Rpl10a, Rpl23, Rps15, Rps17, Rps6, Rps8, Rpsa, RT1-Da, Scp2,
Sdcbp, Sdhd, Sds, Selenbp1, Sephs2, Septin9, Serpina3m, Serping1, Sf3b2, Slc10a1, Slc19a2, Slc22a1, Slc22a18, Slc22a7, Slc25a10, Slc25a3, Slc25a30, Slc27a2, Slc29a1, Slc38a4, Slc39a8, Slc46a1, Slco1a1, Slco2b1, Slpi,
Smim14, Srsf5, Stac3, Stmn1, Suclg1, Sult1a1, SULT1C1, Sult1e1, Sult2a1, Sumo3, Sypl1, Tacr1, Tent2, Tm4sf4, Tm9sf1, Tmed2, Tmem134, Tmem14c, Tmem150a, Tmem205, Tmem256, Tmem50a, Trim5, Txndc12, Ube2b,
Ugdh, UGT1A6, Ugt2b15, Upb1, Use1, Uso1, Zbtb7a, Zfp638

Down-regulated or lower (317):
Lage3 Polr2i Gda Acss2 Mrpl17 Ndufb5 Itih3 C13h1orf115 Cideb Clpx Erp29 Slc6a13 Adtrp Tsc22d3 Pnrc1 Arl8b Apcs Slc40a1 Abi1 Ei24 Yipf1 Mif Rpl6 Acsl4 Exosc4
Tsku Rhog Carhsp1 Tpt1 Lhpp Eef1b2 Macrod1 Rnasek Acox2 Stard10 Nupr1 Tyrobp Eif4a1 Msmo1 Rai14 Txn1 Atp5f1d Pgls Mrps25 Mbl1 Stat2 Ldhal1 Itpa Acat1 Tob2
Fasn Serp1 Pabir1 Gsta3 Amfr Hnrnpk Snrnp25 Ndufa5 Serpind1 Tat Herpud1 Havcr1 Mxd4 Cops9 Stap2 Srm RGD1309362 Ddx27 Sub1 Mdh2 Fetub Sars1 Ube2g2 Ttc13 Pccb
Erlin1 Oas1k Rida Serpini2 Grhpr Rnf139 Stbd1 Dhrs1 Rps19 Pck1 Tmed9 Pxmp2 Gadd45a Vps51 Zfand6 Xylb Lamtor2 Trnt1 Psma4 Ddc Aox1 Cldn3 C1qa C9 Gys2
Spp2 Nfatc4 Creg1 Asgr1 Prodh2 Tarbp2 Rrbp1 Slc37a4 Ptgr1 Avpr1a Nr1h4 Fkbp11 Trap1 Serpina3n Baat Bsg Slc66a2 C3 Itih4 Serpina10 F10 Wfdc2 Pmvk Hspa5 Tmem176a
Fcgrt Ppp1r3c Vamp4 Apoa5 Atp6v1c1 Gmppa Rnase4 Emc10 Foxa2 Mgat1 Prdx4 Zfp36l1 Stt3b Tcp1 Tagln2 Rrp7a Dusp2 C1qb Pdia3 Urah Wbp2 Hspa8 Comt Plbd2 Ndufa3
Pgap6 Rbis Psmb2 Mvd Gc Dio1 Fam98a Tfrc Ttc1 LOC100910973 Nedd8 Prdx2 Msrb1 Selenop Pgcka1 Tubb4b Hspb8 Ndufb11 Cdc42 Taldo1 Creld2 A2m Gamt Mat1a Abhd8
Ttn Fabp7 Grpel1 C1qc Nrep Gck Pfkfb1 Tbca Dcxr Zfp354a Arhgef19 Pklr Serpina3c RGD1565157 Dohh P4hb Flna Sar1b Rps20 Cpb2 Ubl4a Ppp1ca Eif5 Rnaset2 Urod
Nr1h3 Immt Lcat Khk Ncln Slc2a2 Hpn Tprg1l Mpc1 Cebpa Gclm Col4a1 Furin Shmt2 Cyp2e1 Ssr2 Cdc50a Psmd6 Ndufb8 Mrpl42 Gchfr Pdia5 Tardbp Gnmt Aspg
Cdo1 Vkorc1 Cd74 Afg3l2 Mrps5 Btf3 Mpnd Snw1 Mtarc1 As3mt Lypla1 Esd Idi1 Ccl6 Degs1 Alb Cope Slc34a2 Pemt Mrps12 Vps29 Pacc1 Lman1 Dynll1 S100a16
Acsm2 Nudt4 Mrpl41 Ndufs7 Cuta Sod1 Ndufv2 Vtn Ca3 Hspb3 Dnpep Selenof Acta2 Ghdc Cpn1 Acadvl Orm1 Nme2 Kcna2 Hadh Vps25 Acly Bkgd Gbe1 Asic3
Rdh11 HSD3B Psmb10 Manf Hmgn1 Dgat2 Hprt1 RGD1563521 Ubl3 Park7 Tsc22d1 Aldh3a2 Rpl18 Ephx2 Katnbl1 Psma6 Snrpb Mtarc2 Glul Cfi Atp5mc3 Gnb1 Gabarap St3gal6 Fahd2a
Rps11 Fcna Ceacam9 Sparc Myadm Usp5 Fads2 Rarres2 Ywhah Tln2 Cyp51 Apoa1 Fads1 C5l1 Yipf5 Tmed7 Il6r
